Organism: Homo sapiens
Source: Harmonizome dataset LINCS L1000 CMAP CRISPR Knockout Consensus Signatures
Set type: gene perturbation
Association: gene-gene associations by differential expression of gene A following perturbation of gene B
Measurement: gene expression by L1000 assay

Increased expression (250):
HSPB1, CXCL8, AQP3, ATF3, HSPA1A, DSP, PITX3, KRT5, HSP90AA1, SLPI, GPRC5A, BPHL, TUBB2B, BAMBI, MVP, GNAS, PERP, TUBB2A, TIMM22, ANXA1, SERPINB2, DDX11, IFI27, THBS1, SAT1,
PMP2, SERPINA5, SYBU, RCAN1, SERPINA3, DNAJB2, SCGB2A1, F2RL1, KRT14, DNAJA1, SCEL, CFI, S100A7, HTRA1, AREG, IFI6, MT1X, OXTR, LCN2, CEMIP, HSPD1, ZIC1, ASS1, SNHG32, HSPA2,
SPRED2, DEFB1, HSPH1, PECR, LYPD1, TREM1, DAXX, TNFRSF12A, EGR1, CLTB, ISG20, ECM1, RGCC, C3, P4HA1, OPHN1, DRC9, MYO6, TSPAN3, ALDH3B1, FCGBP, CNTN1, ELOVL2, H2AC6, LYRM4,
NEDD9, KLK10, LAMC2, MYO1B, ID3, TRIM29, CDKN1A, LINC00623, CAST, MSLN, SCD5, SRPX2, FOLR1, KLF6, TAGLN2, S100A8, RRAGA, CYP1A1, ADD3, YWHAZ, CXCL2, PLAUR, MX1, NRN1, NVL,
DOK5, RPP40, CXADR, TAPBP, MOXD1, CRELD2, LGALS3BP, HMGA1, PPBP, MAP1LC3B, DKK1, TM4SF1, TFRC, PEG10, FGF1, KRT6A, PTPRZ1, CD59, XBP1, EIF5A, EYA2, SP110, S100B, PLEKHB1, CCL20,
ANKRD13C-DT, MT1F, S100A2, ZNF281, DNAJB1, MAFF, LAMA3, PLPPR4, MAL, IFIT1, FOXG1, EIF5, PPP1R15A, PI3, TNFSF10, MUC16, CLIC5, ISG15, UPK1B, MICA, CRELD1, RRP12, S100A9, YPEL5, EMP1,
RHOC, POPDC3, NEBL, CFB, ARG1, TNFAIP3, FOXD1, LRRFIP1, MCL1, AUTS2, ROBO1, HSP90AB1, NT5E, DDX21, CCN2, LBH, MT2A, RRAD, SP100, ELL2, ANXA3, DAAM1, NEU1, SIRT5, SPRR1B,
DDIT4, CTSD, HAL, FXR1, RUNX1, CFAP298, HMGCL, RIPK2, NPM1, RAP1B, EGR3, PRTN3, PON2, MT1HL1, STYXL1, DPH5, NMRK1, B4GALT4, FMO4, HSPA8, SSR1, PTP4A1, SEMA5A, RANBP9, SLC1A1,
ALCAM, OLR1, IKBKE, BTG3, RGS4, SRPRB, CD9, MRPS18A, TACSTD2, TFPI2, POLR3D, CAB39, ABHD4, CSTA, CNPY3, HSPA6, PABPC3, TCIM, KRT10, ADM, GAP43, ITM2C, ARPC1B, ATIC, RELB,
FLRT3, AKIRIN1, SLC12A2, DNAJC22, STK17A, ZYX, MORF4L2, ALOX5AP, LTBP1, ATP6V1F, SARS1, MGMT, SLC2A3, PRSS23, AK5, GDI2, DNAJC6, MT1H, AHSA1, CD55, PTPRK, TIPARP, CTSV, RNASET2, IGFBP2

Decreased expression (249):
ADO, RPS4Y1, AKAP8, TMSB15A, GNA11, SLC6A8, SRC, CPE, RGS5, FHL1, FKBP1B, PHACTR2, PRKCB, GSTT1, PLN, PCP4, CHRDL1, FRZB, ENPP2, NDNF, MMP2, TPSAB1, TFF3, HIC2, PTGER4,
CAMKK2, SNX7, IMPA2, GRAMD4, IGF1, FBLN1, TGM2, XYLT1, PTGIS, COL14A1, KANK2, C2CD5, SUB1, PRDX2, RTN2, CXCL9, FGL2, MAP7, ACTC1, SLC37A4, MN1, DPT, PBX1, DES, ALDH1A2,
RCAN2, PDE4A, PMP22, RARRES2, JCHAIN, KIF18B, ALDH1A1, MDFIC, CHKB, TNS1, EFHD2, LMNB2, HERPUD1, TMEM158, PAFAH1B1, COXFA4L2, GPX3, TIMELESS, CLEC10A, PLPP3, CHST2, SLC24A3, CDC42EP3, PFDN4, MYO5C,
NCAPD3, CPA3, SMTN, SOCS1, CCR2, MAD2L1, TMEM70, GZMB, IDO1, AURKB, NID1, CD209, BAD, NTS, TCTA, AKR1C3, LGR4, ST6GAL1, ADIRF, SEPTIN10, SMAD7, CRIP1, DIXDC1, HPGD, PDLIM3,
MFAP4, CILP, COL15A1, TTC39A, PLA2G2A, DPYSL3, FLT1, PLCXD1, RUFY3, PDE10A, PDE2A, TMPO, LPCAT1, TMEM135, FBXO5, HHEX, SH3BGRL, HLA-DPA1, DPYD, PPP1R3C, ATP8A1, IDH2, TOP2A, CD40, TNFAIP2,
AKR7A2, CCL8, CA2, ANGPTL2, CFD, RAPSN, DPYSL2, IL13RA2, NEFH, LGALS1, FEN1, LMNB1, EGR2, GZMA, PDGFRL, LUC7L3, TENT4A, SKP2, TLE4, KAZN, CCL19, FSTL1, COL4A3, RXRA, CCR1,
HS2ST1, NDN, MYH11, NACC2, SUV39H1, SPINK1, CCND1, ABCB6, GOLGA8A, RERE, CKS1B, FASTKD3, ZZEF1, PTP4A3, FASN, PLAGL1, ARG2, HOXC6, SSBP2, SLC7A8, TK1, ANKRD10, ACAT2, HEPH, SRRM2,
SLIT2, BMP4, ESPL1, H2AX, KCND3, PROCR, CDC20, RACGAP1, LMOD1, RASIP1, PMM2, ADGRF5, FABP4, NMU, ALDH2, OGN, KCTD14, ELN, RPA1, CSTF2T, GLB1L2, ZEB1, ZMIZ1, RAB8A, VWF,
PTGER3, CPB1, FZD2, GATA2, FXYD6, APOBEC3G, SMARCC2, GOLM1, CRIP2, SULT1C2, EZH2, SIDT2, AKT1, ZWINT, TRAPPC4, SPINK2, TAX1BP3, ZEB2, SPRY1, CSRP3, MBOAT2, ADCY9, RAD23B, CLIC2, TBL1X,
LDB2, DCHS1, PI4KA, TGFB3, EIF1AY, KCNAB1, HNMT, RNF19B, EMCN, LGALS2, DCLK1, MICU2, PYROXD1, NBL1, SMCHD1, GNAZ, NCAM1, PRC1, GNG10, CENPU, HYOU1, RANBP1, CCDC47, RBM47

Set: RARG
retinoic acid receptor, gamma. This gene encodes a retinoic acid receptor that belongs to the nuclear hormone receptor family. Retinoic acid receptors (RARs) act as ligand-dependent transcriptional regulators. When bound to ligands, RARs activate transcription by binding as heterodimers to the retinoic acid response elements (RARE) found in the promoter regions of the target genes. In their unbound form, RARs repress transcription of their target genes. RARs are involved in various biological processes, including limb bud development, skeletal growth, and matrix homeostasis. Alternatively spliced transcript variants encoding different isoforms have been found for this gene. [provided by RefSeq, Aug 2011] (NCBI Entrez Gene Database, 5916)
Link: https://ncbi.nlm.nih.gov/gene/5916
